Organism: Homo sapiens
Source: Harmonizome dataset NIBR DRUG-seq U2OS MoA Box Gene Expression Profiles
Set type: drug perturbation
Association: gene-drug perturbation associations by differential expression of gene following drug perturbation
Measurement: gene expression by RNA-seq

Increased expression (3):
NT5DC2, TMEM258, PGP

Decreased expression (1):
- GATAD2B (GATA zinc finger domain containing 2B)

Gene list: BE-74-SX40_1uM
Dose=1uM, 2-(4-Piperidinopropoxyphenyl)-7-methylimidazo[1,2-a]pyridine, HRH3 antagonist targeting HRH3 (Novartis, 10291489)
Link: https://pubchem.ncbi.nlm.nih.gov/compound/10291489
